Organism: Homo sapiens
Source: Harmonizome dataset DeepCoverMOA Drug Mechanisms of Action
Set type: drug perturbation
Association: gene-small molecule associations by differential expression of gene following small molecule perturbation
Measurement: protein expression by mass spectrometry

High expression (100):
- AZGP1 (alpha-2-glycoprotein 1, zinc-binding)
- MT1X (metallothionein 1X)
- GALNT4 (polypeptide N-acetylgalactosaminyltransferase 4)
- MT2A (metallothionein 2A)
- MT1F (metallothionein 1F)
- MT1L (metallothionein 1L (pseudogene))
- SQLE (squalene epoxidase)
- MT1E (metallothionein 1E)
- FDFT1 (farnesyl-diphosphate farnesyltransferase 1)
- HMGCR (3-hydroxy-3-methylglutaryl-CoA reductase)
- MARCHF6 (membrane associated ring-CH-type finger 6)
- APOB (apolipoprotein B)
- ODC1 (ornithine decarboxylase 1)
- SLC30A1 (solute carrier family 30 member 1)
- KMT2B (lysine methyltransferase 2B)
- MSMO1 (methylsterol monooxygenase 1)
- HMGCS1 (3-hydroxy-3-methylglutaryl-CoA synthase 1)
- PRELID1 (PRELI domain containing 1)
- NR1D2 (nuclear receptor subfamily 1 group D member 2)
- NME4 (NME/NM23 nucleoside diphosphate kinase 4)
- NR4A1 (nuclear receptor subfamily 4 group A member 1)
- ALG10B (ALG10 alpha-1,2-glucosyltransferase B)
- SC5D (sterol-C5-desaturase)
- ELOVL6 (ELOVL fatty acid elongase 6)
- ONECUT2 (one cut homeobox 2)
- SGSM1 (small G protein signaling modulator 1)
- KMT2E (lysine methyltransferase 2E (inactive))
- SEMA6B (semaphorin 6B)
- ADAM19 (ADAM metallopeptidase domain 19)
- TPM1 (tropomyosin 1)
- SAMD1 (sterile alpha motif domain containing 1)
- BPTF (bromodomain PHD finger transcription factor)
- CADPS2 (calcium dependent secretion activator 2)
- PECR (peroxisomal trans-2-enoyl-CoA reductase)
- CCDC9B (coiled-coil domain containing 9B)
- STYK1 (STY kinase 1)
- BAHCC1 (BAH domain and coiled-coil containing 1)
- RNASE4 (ribonuclease A family member 4)
- IFITM3 (interferon induced transmembrane protein 3)
- SREBF2 (sterol regulatory element binding transcription factor 2)
- CDKN1A (cyclin dependent kinase inhibitor 1A)
- MMACHC (metabolism of cobalamin associated C)
- SLC38A2 (solute carrier family 38 member 2)
- NAV2 (neuron navigator 2)
- MFSD6 (major facilitator superfamily domain containing 6)
- PDE3B (phosphodiesterase 3B)
- PEG10 (paternally expressed 10)
- SHANK2 (SH3 and multiple ankyrin repeat domains 2)
- ABAT (4-aminobutyrate aminotransferase)
- IFI35 (interferon induced protein 35)
- AOC1 (amine oxidase copper containing 1)
- SYNE3 (spectrin repeat containing nuclear envelope family member 3)
- FXR1 (FMR1 autosomal homolog 1)
- PEX12 (peroxisomal biogenesis factor 12)
- CDKN1B (cyclin dependent kinase inhibitor 1B)
- PCBD1 (pterin-4 alpha-carbinolamine dehydratase 1)
- PRUNE2 (prune homolog 2 with BCH domain)
- SCD (stearoyl-CoA desaturase)
- ELL2 (elongation factor for RNA polymerase II 2)
- TAFAZZIN (tafazzin, phospholipid-lysophospholipid transacylase)
- L3MBTL3 (L3MBTL histone methyl-lysine binding protein 3)
- SNTB1 (syntrophin beta 1)
- DHCR24 (24-dehydrocholesterol reductase)
- GRAMD2A (GRAM domain containing 2A)
- KSR1 (kinase suppressor of ras 1)
- NF1 (neurofibromin 1)
- PDGFC (platelet derived growth factor C)
- RAB3IP (RAB3A interacting protein)
- IDI1 (isopentenyl-diphosphate delta isomerase 1)
- RIC1 (RIC1 partner of RAB6A GEF complex)
- ERG28 (ergosterol biosynthesis 28 homolog)
- TXNDC15 (thioredoxin domain containing 15)
- ZNF431 (zinc finger protein 431)
- ZNF516 (zinc finger protein 516)
- ALKBH6 (alkB homolog 6, nucleotide demethylase)
- ABHD15 (abhydrolase domain containing 15)
- ORMDL1 (ORMDL sphingolipid biosynthesis regulator 1)
- C1orf52 (chromosome 1 open reading frame 52)
- SNX13 (sorting nexin 13)
- EVI5L (ecotropic viral integration site 5 like)
- PCGF3 (polycomb group ring finger 3)
- HYLS1 (HYLS1 centriolar and ciliogenesis associated)
- TMBIM6 (transmembrane BAX inhibitor motif containing 6)
- ZNF335 (zinc finger protein 335)
- DHCR7 (7-dehydrocholesterol reductase)
- B4GALT5 (beta-1,4-galactosyltransferase 5)
- VWA1 (von Willebrand factor A domain containing 1)
- ALKBH7 (alkB homolog 7, RNA demethylase)
- LTBP1 (latent transforming growth factor beta binding protein 1)
- TFAP4 (transcription factor AP-4)
- TMEM263 (transmembrane protein 263)
- HSD17B7 (hydroxysteroid 17-beta dehydrogenase 7)
- TMEM128 (transmembrane protein 128)
- COL14A1 (collagen type XIV alpha 1 chain)
- RELT (RELT TNF receptor)
- GREB1 (growth regulating estrogen receptor binding 1)
- SEC11C (SEC11 homolog C, signal peptidase complex subunit)
- MPV17L2 (MPV17 mitochondrial inner membrane protein like 2)
- HMOX1 (heme oxygenase 1)
- ARL6IP1 (ARL6 interacting reticulophagy regulator 1)

Low expression (99):
ASAH1 SLC25A21 NAAA SLC39A4 SGSH ABCC3 SDHAF3 SLC7A1 ZNF428 RAC3 KMT5C KCNK5 ZNRD2 SLC39A10 SH2B1 RNFT2 SERPING1 KRT222 TSPAN31 RUBCN CPN1 WHAMM BRCA2 HSPA12B PEX7
NSUN3 NDUFB8 UNC13D NMNAT3 NME6 MRM2 TSPAN14 MMAA PITX2 LRP11 CLN5 RSAD1 CD81 DSTYK TTYH3 PRODH PUSL1 FGF19 RNF17 NFU1 TAF1A MTRF1L DKK1 GPAM NKAP
SLC25A39 PPT1 PSMG4 ACAD10 MLYCD SLC15A4 MTG1 IFI30 LYRM1 HEMK2 C2CD3 CD40 SPC24 PPME1 SPSB3 OXNAD1 FBXO31 S100A5 PAK5 AFG1L PKHD1 ALKBH1 TRMT10A CYB561 EFCAB14
SAP30L RNASEH2C TRIM14 COPS8 LSM1 COQ7 PRXL2A EPC1 CHCHD1 PRAME POLR2I RNF7 KYAT1 PLSCR1 POLE4 RPLP1 SLC30A9 FURIN PTRHD1 PRR14 BCS1L STING1 DTX2 ADIPOR1

Gene list: Blonanserin
Link: https://pubchem.ncbi.nlm.nih.gov/compound/125564
